# UBALD2

Organism: Homo sapiens
Source: CM4AI KOLF21J CRISPRi Gene Perturbation Atlas, Harmonizome

Up-regulated genes (217):
HK3, OR3A1, LRRC32, FPR2, KISS1R, GSC, IRAG2, OR6F1, C1QTNF9, PIWIL1, KLHL33, CYB561D1, C8orf89, NRGN, MRPL53, C2CD4B, C8B, MEIKIN, CLEC5A, DDX39B, STRC, RASSF9, DPEP2, CRIP3, NOSTRIN,
NOTUM, SPOCD1, GATA5, WNT9B, ADAMTS18, CD200R1L, EPHB3, ZNF644, EID1, PAX4, GNG8, LIPN, C1QTNF9B, NUTM2D, LMOD2, BTNL3, UBE2Z, C6orf15, FAM78A, SIX6, DEGS2, ABRA, ODAPH, AQP6, CLIC3,
SAMD15, DSG1, ROPN1B, DIPK1C, GLIPR1L2, ERAP2, OAF, INHBB, DLL4, CIAO3, MRFAP1L1, HTD2, MC4R, COL19A1, SLC38A8, CTRB1, DNAI7, PITX1, BIRC7, MS4A12, SREK1IP1, SCN3A, MEPE, ITPRID1, CELA2A,
CDHR4, IL3, SMKR1, ACP6, TMCC1, SPDYE6, USE1, C9orf152, ACSM4, ANXA2R, TUBB8, DCAF4L1, PCDHB6, MTTP, LRRIQ3, RABEP1, SAMD11, CACNA2D4, HAS1, CHRNA10, THBD, ADAM18, ZNF491, PRSS2, ACTL8,
COX4I2, TSHZ1, TUBA4B, MYEOV, TTLL2, CATSPERD, OR14A2, ALX1, LOC124902436, APOF, BLID, TLR5, H4C14, MAGEL2, SPRR2F, FOXD4L1, DNAAF19, DNAJC24, HMG20A, GHRHR, NMBR, GJC3, NNMT, SLC6A1, CLEC3A,
HORMAD2, RPEL1, TMPPE, LAMB4, FAM25G, ASTL, GAST, PIF1, PXT1, SP7, IL17REL, H2BC1, PHOSPHO1, GBX2, EDEM1, ZNF746, SIGLEC1, CDH5, ADGRA1, ANAPC2, TTC36, TRPM5, TMEM176A, CNTF, GCOM1,
PLEKHG7, ITGAD, KLHL35, GIP, TMIGD3, SERTM2, ULBP2, MAP3K7CL, SLC17A6, CCDC28A, AR, GYPB, ADGRG1, UBXN2A, OR11A1, KL, ADAM12, SPTBN1, TBXA2R, DEFB131B, AP1M2, KCNK16, INTS5, GREM1, COMP,
COL6A3, CDC23, HIPK2, LTF, TGM4, MLN, ACSL5, H3C13, H2BK1, PPIL4, NEK9, CAPSL, CBFA2T3, DSG3, PLA2G4E, TTC16, GPX5, CTSO, SLC1A1, NT5C1B, MICAL2, RGR, MAB21L2, TNFSF4, OR52N5,
ACOT12, MAS1, HMGCLL1, C10orf90, GFRA3, HIGD2B, VAT1L, UBE2C, PDC, OVOL3, NHERF4, DUSP29, ERLIN1, LY6L, C1orf87, MSX2, TNFRSF6B
